Organism: Homo sapiens
Source: Harmonizome dataset LINCS L1000 CMAP CRISPR Knockout Consensus Signatures
Set type: gene perturbation
Association: gene-gene associations by differential expression of gene A following perturbation of gene B
Measurement: gene expression by L1000 assay

Increased expression (250):
C7, RPS4Y1, LMNB1, PDIA3, HELLS, DNAJA3, SPARC, DHFR, ACAT2, RAD23B, ANXA6, TFDP1, GNAS, LSM5, OLFM1, CASP2, PRDX2, PRKCB, SCD, MYH11, HS2ST1, MSX1, CCND1, DPYSL3, LMO3,
ARID4A, CD36, MYH10, SCG5, CPE, HADHA, DDR2, PTPRN2, CPVL, CXCL14, TCF7, CA2, CXCL12, FKBP5, SORL1, PRMT2, SELL, CD200, DPYD, NUCKS1, ASCL1, EIF5A, PTGIS, CACNA2D2, ISOC1,
FXYD6, TSPYL5, NRGN, HNRNPA3, NCAPD3, IARS2, ZW10, LIG1, GANAB, ICMT, FASN, CYP2B6, SFRP1, UNG, SET, PRKDC, CDC7, ASF1B, GINS1, EML4, NANOG, SRSF1, SRPX, MEN1, NUDT21,
BCHE, TMT1A, FBP1, FHL1, LYZ, PRKD3, SLC4A4, LEFTY1, SORD, RNF130, U2AF1, NUDT11, FAM120A, MTHFD1, DLST, ENPP1, NDN, PTCH1, YWHAB, FOXF1, HNRNPA2B1, ATP1A1, NAAA, ZNF318, NUDT9,
CCNF, SCAMP1, H2AZ1, GTF2I, CCDC47, ASRGL1, PCSK1, PRR11, ARL6IP1, CEACAM5, AK4, SYNE2, HNRNPK, NCAPG2, HNRNPD, TGFBR3, PRR7, DIRAS3, B3GNT1, TXNIP, FTO, ESRP1, ZNF160, ALDH1A2, IMPA2,
DDHD2, ASAP1, PBX1, UNC13B, MFHAS1, IGFBP5, SMARCC1, FOXM1, BEX1, EPRS1, S100A4, TMBIM6, CCKBR, PLN, STOM, NID1, SRPRA, CD99, PCNP, ANKS1B, NR2F1, LTBP1, GNAQ, FKBP10, MTR,
IGF1, SUCLG2, NELL1, SLC2A4RG, EXPH5, HEY1, CBR3, EPCAM, KIFC1, ELOVL6, TBL1X, SPAG16, MYBL1, TMEFF1, SLC39A8, PRKAR2B, ITM2A, CSE1L, LANCL1, KIF15, SV2A, SPIN1, RCN2, HOXB5, PTDSS1,
CDCA4, ALDOC, ATP8B1, CCNG1, GALNT12, TACC1, EI24, SRRM1, HEATR1, RAD54B, PCYOX1L, HDAC6, KRT2, FANCI, CALD1, HSD17B6, ASH2L, AZIN1, ADD3, CXADR, FGFR3, INSIG1, HYOU1, CPS1, PRKACA,
OIP5, SAMHD1, COL10A1, TMSB15A, DEGS1, COL3A1, SPINK2, ERLIN2, LY6E, NOLC1, KDM5D, FUBP1, GTF2H2B, FRZB, RAPSN, SRSF7, TCF21, SLC5A6, DKK3, HIP1, PEG3, NTS, CYP2A6, NME4, TNFSF13B,
LIN28A, APLP2, PARM1, GLG1, OPHN1, AKAP7, SLC35E2B, COPS7A, BCL11B, XPO7, WFDC1, RUFY3, NPTX1, VANGL1, IL6ST, KLHL23, GAL, SCD5, DNMT3B, CNR1, HAUS2, NETO2, EIF4B, LBR, SLC35A5

Decreased expression (248):
HSPA1A, CHIC2, KRT14, TM4SF1, CRYAB, EGR1, SLPI, CXCL13, ATF3, H2BC12, GPRC5A, PEG10, BIK, H1-2, H2AC6, CD55, GADD45A, KRT16, SERPINB1, TIPARP, PLK2, CCN2, FIS1, DNAJB2, LTF,
PPP1R15A, MET, JCHAIN, KRT7, INPP4B, TPD52L1, ASNS, STK26, RELB, SIK1, AKAP9, DUSP5, RGS2, AIM2, SULT1C2, MOSPD1, SERPINB2, KRT17, VAMP8, ZBED2, HSPA6, COCH, PERP, RND3, MAGEA3,
FOSL2, KLK11, KRT18, CXCL8, CXCL2, NEU1, AMDHD2, POU2AF1, HSPA2, CA12, TNFSF10, ABHD4, ATP6V1D, LBH, STC2, H2BC5, JUNB, GRWD1, PLAAT3, IFI27, CXCL1, VGLL4, AKR1C3, CFB, TAX1BP3,
CD9, DRC9, TPSAB1, TGM1, CLTC, MT1X, AKAP8L, CITED2, ASS1, RABAC1, HSPB1, INHBB, PBXIP1, GCNT3, CXCL10, TTN, KRT6A, RAB9A, POLDIP2, RBKS, CKM, KRT15, TNFRSF12A, DNAJB9, DEFB1,
BLVRB, PRSS23, RIT1, TNS3, XIC, WDR45, ITGB4, MZB1, MAGEA1, INHBA, KLHL24, MNAT1, NPEPL1, GPX3, TRIM29, CCL20, BTG2, DDIT3, DEPP1, PDGFC, FTH1, SLC38A1, DUSP14, MVP, S100A9,
PXDC1, TUFT1, MIR22HG, IL1B, ODC1, FHL2, PSEN1, ZNHIT1, SLC2A1, OFD1, S100P, RHCG, CRCT1, MYC, DNAJB1, EFNA1, GNA11, NUPR1, CRIPT, ETHE1, LYPD1, HMOX1, ZNF185, IFIT3, RBM47,
GALNT1, AKR1B10, EPHA2, P3H2, COMMD3, SMPDL3A, FNDC3B, GALC, CDKN1A, SFN, PMAIP1, PARP12, TNFSF9, TNNC2, GZMA, CXCL11, KRT6B, RGS13, MBNL2, BUD31, UPP1, RRAD, RTN2, FEZ2, HOXD3,
CST1, IRF7, SQSTM1, ALDH1A1, C1QB, AK1, IL18, NXN, RRAGD, ISG20, ANKRD28, BPGM, SIRT7, KRT23, CSRP2, SNAPC1, IRF9, GLRX, RRAS, CDC34, ZEB1, ATF7IP, S100A2, KLHL41, TYMP,
PDE4DIP, GEM, CYB5R1, CCDC28A, ANKRD10, EOLA1, MMP1, SPRR2B, GTF2B, CP, TSPAN15, HMGCS1, HSPB8, STAM, KLK10, KRT13, YPEL5, HSPA4L, TOM1, SLC25A4, H2BC9, ORC5, SSR4, CST7, BBOX1,
CXCL5, PHLDA2, ARMCX6, HDAC5, SUPV3L1, RIN2, HBP1, TNNT1, ZNF410, ZNF394, NR4A1, IL6, NPC2, TARS1, CEMIP, FGGY, SSX1, NR4A2, FXR1, SLC2A5, GPNMB, DNAJC2, C1QA

Gene list: CDA
cytidine deaminase. This gene encodes an enzyme involved in pyrimidine salvaging. The encoded protein forms a homotetramer that catalyzes the irreversible hydrolytic deamination of cytidine and deoxycytidine to uridine and deoxyuridine, respectively. It is one of several deaminases responsible for maintaining the cellular pyrimidine pool. Mutations in this gene are associated with decreased sensitivity to the cytosine nucleoside analogue cytosine arabinoside used in the treatment of certain childhood leukemias. [provided by RefSeq, Jul 2008] (NCBI Entrez Gene Database, 978)
Link: https://ncbi.nlm.nih.gov/gene/978
